trifluoperazine-5221
Homo sapiens, Harmonizome dataset CMAP Signatures of Differentially Expressed Genes for Small Molecules

Set type: small molecule perturbation
Association: gene-small molecule associations by differential expression of gene following small molecule perturbation
Measurement: gene expression by microarray

Increased expression (99):
A2M ADRA1D AFDN AQP3 ARFGAP3 ARID1A ARTN ATF3 AZGP1 BBC3 BIRC3 BMERB1 BTF3P11 CARD10 CCNG2 CEMIP CGA CUL7 DAPP1 DDX60 DIO2 DNAH17 DUSP4 ECE1 EGR1
EGR3 FAM174B FAXDC2 FST GAP43 GEM GLRX GREB1 GRIK5 H1-3 HMOX1 HOXB6 HSPA6 IFI6 IFIT1 IFITM1 IL27RA IL6 INHBE IRF9 IRS2 ISG20 JUN KIF3C KLHL24
KLHL25 LIF LMO4 MAFF MALL MAP3K8 MARK4 MCF2L MEP1B MRTFA MXD4 NDRG1 NEAT1 NFKBIB NOVA2 OAS3 PAK4 PGR PHLDA1 PLAU PLIN2 PON1 PPP1R15A PRKACG PTGER3
PTHLH PVALB RALGPS2 RIGI S100A13 SAMD4A SAMD9 SDC3 SEMA3B SLC43A3 SLC7A11 SLC7A8 SMG1 SOX9 SPAG8 SPTLC3 TFPI2 TIMP3 TLR2 TNPO2 TRAK1 TRIM2 YY2 ZNF862

Decreased expression (96):
IL22, TRIM45, ERMAP, FSTL3, KAT2A, ALDH1B1, POLR1F, BDH1, ACTL8, HS3ST3A1, FBXO22, CCDC121, RAB5C, ADORA2B, WDR7, IRF2BP1, WDR4, CEBPA, SLC9A1, GPR27, DLEU2, H4C6, EXOC5, MBTPS2, MATK,
COX16, RAB23, WARS2, ERCC8, RGS19, ATP7B, ECHDC3, ATP8B2, GALK1, MTERF4, RPAP1, NALF2, SLC2A8, NOL12, GNB1L, USP5, AGK, CRYBG3, GLUD2, CNNM4, SLC46A3, TMEM168, HLA-DRB1, PYCR3, PPP4R3B,
STRN, IL17RA, SLC25A40, P2RY2, MOCS3, RNF25, LCP1, GAMT, CLDN9, TRAIP, KCTD20, FAAP24, C9orf40, UQCC1, PRR15L, RPUSD2, STRA6, BCKDHB, GLMN, C1orf159, ZNF239, FKBP5, S100A7, TRPM4, SRD5A3,
PRRG4, PIGN, EML4, GEMIN8, KCNN4, PLEKHA2, CTDP1, TRMT13, IGFLR1, BMP4, RPGR, ZNF692, IL4R, FAM204A, SCHIP1, CLDN15, GALNT12, CFAP44, PMCH, LIN7A, PP14571
